# CRCGN011_HEPG2_24H:B14

Organism: Homo sapiens
Source: Harmonizome dataset Carcinogenome Chemical Perturbation Carcinogenicity Signatures
Set type: small molecule perturbation
Association: gene-small molecule perturbation associations by differential expression of gene following small molecule perturbation
Measurement: gene expression by L1000 assay

phenylephrine 20.4 um perturbation at 24 h in HEPG2 (Carcinogenome)

Increased expression (27):
NUDT9 TIAM1 STIMATE RBM15B NOTCH1 MYLK ABCC5 VAV3 HEATR1 TLR4 JADE2 PIH1D1 CHEK2 ANAPC1 SNRPD3 DENND2D MAPKAPK5 TOMM6 EPHA3 ADGRE5 DTYMK TNS2 PCDHB11 AAMP MREG
NIF3L1 CHN1

Decreased expression (30):
LDHD, CCDC86, ABL1, ITFG1, HSD17B11, NT5DC2, ST6GALNAC2, ADI1, DHRS7, PKIG, AZGP1, ITGB1BP1, OXA1L, RELB, NGRN, ITGB7, CIDEA, SDCBP, GFPT2, PARP8, RGS9BP, RNF167, SMPD3, ZNF586, KRT9,
KIR3DL3, BPHL, DUSP8, GDF15, TKFC
